Organism: Homo sapiens
Source: Enrichr library LINCS L1000 Chem Pert Consensus Sigs
Set type: genes differentially expressed after treatment with a drug or compound
Resource: https://maayanlab.cloud/sigcom-lincs/#/Download

Up-regulated or higher (246):
ABCA8, ABCC2, ABCG2, ADI1, ADIRF, ADK, ADM, AGPS, AK1, AKR1B10, AKR1C1, AKR1C2, AKR1C3, ALDH3A1, ALDH5A1, ANXA1, ANXA2, ANXA5, APOC1, APOO, ARC, ATF3, ATP6V0B, ATP6V1C1, ATP6V1G1,
AZIN1, BAALC, BAG2, BAG3, BCAT1, BLNK, BTG3, C9, CACYBP, CBR3, CCT5, CDH19, CDO1, CES1, CFH, CFI, CHEK1, CHEK2, CHL1, CHODL, CHORDC1, CLCA4, CLDN10, CLU, CMAS,
CP, CPE, CPT1A, CRP, CSPG5, CSRP2, CTH, CTTN, CUTC, CX3CR1, CXCL12, CXCL14, CXCL8, CYB5R2, CYBA, CYC1, CYTL1, DGUOK, DKK4, DLAT, DMAC2L, DNAJA1, DNAJB1, DNAJB4, DNAJC2,
DNASE1L3, DNTTIP2, DOK5, DUSP2, EBNA1BP2, ECM1, EEF1A2, EGR1, EIF5, EIF5A, ELOVL2, FABP5, FABP7, FOS, FOSB, FOSL1, FTH1, FZD3, GABPB1, GADD45A, GAP43, GCLM, GGH, GHITM, GOLT1B,
GPER1, GPX2, GPX7, GRIA2, GSR, HAPLN1, HMGA1, HMGN5, HMOX1, HSBP1, HSD17B2, HSP90AA1, HSPA1A, HSPA4L, HSPA6, HSPA8, HSPD1, HSPE1, HSPH1, IER5, IGLL1, IL13RA2, INHBE, ITM2A, JMJD6,
KIF14, KYNU, LGALS3, LYPD1, MAFB, MAGEA1, MAGEA12, MAGEA3, MAGEA6, MAOB, MATN2, MCUR1, ME1, MECOM, MEF2C, MLLT11, MMP10, MOCS2, MRPL18, MRPL42, MRPS16, MRPS30, MSX1, MT1F, MT1M,
MTIF2, MUC16, MYBPC1, NAV3, NLGN4X, NOL12, NOLC1, NPY1R, NQO1, NR0B1, ODC1, OIP5, OLFML3, P2RX5, PBK, PCDH17, PCOLCE, PCSK1, PFN2, PHLDA2, PIGP, PIR, PLA2G2A, PLIN2, PMP2,
POPDC3, PPIF, PPP1R15A, PSMA1, PSMA6, PSMA7, PSMD11, PSMD12, PSMD14, PSMD8, PSMG1, PUF60, RAB5IF, RAD23B, RBM34, REEP5, RIDA, RNASET2, RPL39L, RPP30, RPP40, RTCA, S100A8, S100A9, S100P,
SCGB2A1, SCRG1, SELENOP, SERPINA1, SERPINA6, SERPINB1, SERPINF1, SLC2A1, SLC2A5, SLC7A11, SLPI, SNAPC5, SOD1, SPARCL1, SPC25, SPON1, SPRR3, SPRY2, SRPX2, SSBP1, STEAP1, STMN2, TAF9B, TALDO1, TCL1A,
TCP1, TDO2, TEX10, TIMP4, TIPIN, TM4SF1, TMEM126B, TMT1A, TPRKB, TRIP13, TSPAN7, TWIST1, TXN, UCHL1, UCHL3, UCHL5, UGDH, VCAM1, YAF2, ZIC1, ZNF423

Down-regulated or lower (247):
TSC22D3, RIN2, LAMP3, GOLGB1, NFE2L3, CCL5, STK26, LPCAT1, CDC25B, MAF, FRAT1, GALNT12, ATXN1, SEL1L, HMGCS1, TPSB2, MXRA5, NKG7, STAT4, RPS4Y1, TLE4, HECA, TMPRSS3, HEBP1, BLCAP,
CAMK2N1, FRAT2, QSOX1, ITK, RHOB, ORAI3, AGRN, REG1A, SLC25A14, HOOK2, MSMO1, BTBD3, SOS2, LRIG1, TMEM63A, PHF3, PSIP1, CYTH1, AFF1, TECPR2, DEGS1, MUC13, FOXO3, RAB11FIP1, F5,
NEDD9, CD46, FOXN3, NRP1, CITED2, WFS1, TNS3, IL1RN, NAV2, GREM1, CYFIP2, CD82, ARID4B, TLK2, LYST, MX1, INHBA, ZNF586, MAN2A1, JUND, NFATC3, NR3C1, PHACTR2, EIF2AK1, CDK19,
ADCY9, NXN, RALGDS, TMEM123, PANK3, PDZK1IP1, ITGAM, GLS, ERBB3, SPOCK1, IRS2, ALDH2, SORBS2, TFF3, HMGCR, JCHAIN, ZNF217, SFRP1, PFKL, FSTL1, ARFGAP3, GATA6, OLFM4, SEPHS1, OSBPL8,
ZDHHC11, PLCB3, GALNT11, SREBF2, TRIM8, TFF1, ENPP4, ZNF451, RPS6KA5, TUBA1A, PEG10, CTSH, SMAD7, LSS, BIRC3, RSBN1, APMAP, TOB2, INSIG2, MYCL, AHR, BRD3, RBPJ, GALNT10, CEBPA,
ZNF318, CSF2RB, TACSTD2, NOTCH2, RASA1, CHRDL1, CD8A, SIRPA, G3BP2, PIK3CB, PCGF2, PLA2G7, CBLB, FLNA, CYLD, ENC1, TCF7L1, HMG20B, LGALS1, ENO2, CRK, TRAPPC3, RNF19B, EIF2AK3, CPA3,
KLHDC2, ADARB1, PDPK1, TST, WASHC4, SLC6A8, DAPK1, PDGFC, HGSNAT, GALC, DAAM1, CDC42EP3, TBL1X, LAMP2, PTGIS, PYGB, USP48, TM7SF2, FBLN2, PRSS8, ABCG1, PIK3R1, INPP5A, TMEM164, PRKAR2B,
THBS1, REG3A, SOX4, TMEM184B, SEC24A, TIAM1, TGM2, KRT7, TNFSF10, PGRMC2, ATP8A1, TOX3, N4BP1, SOCS1, WDFY3, JAG1, TXNIP, BCL11B, PCNA, ANXA3, KCNJ15, TACC1, DKK3, SLC27A3, ESYT1,
RARRES1, IL32, PCP4, CXCL1, TIPARP, LTBP1, AKR7A2, ACSL1, TPSAB1, INSIG1, GSDMB, SVIL, COL4A5, RASGRP1, SLC38A10, MICAL2, CCDC92, CCNG2, DMBT1, LDOC1, TMC5, SPINT2, JARID2, TAX1BP3, TMX4,
SDC4, HLA-DRB1, BAZ2B, CES2, MLEC, DES, CDC34, LGR5, HSPG2, RASSF2, GNPTAB, SKI, ARHGEF3, DICER1, ADO, SLC24A3, DACH1, NUAK1, AGR2, MLPH, BNIP3L, MLXIP

Gene list: Curcumin
